Organism: Homo sapiens
Source: Enrichr library LINCS L1000 Chem Pert
Set type: genes differentially expressed after treatment with a drug or compound
Resource: https://clue.io/

Up-regulated or higher (129):
ACSF2, ADGRG6, AGR2, ALCAM, AMIGO2, ANK3, ATP9A, BASP1, BEX1, C2CD5, CAMK2N1, CCDC92, CCN1, CCN2, CD40, CD55, CEACAM6, CHGB, CHN2, CHRDL1, CLIC5, CP, CPM, CREBL2, CTSD,
CTSH, DAB2, DCN, DKK1, DNAJB2, DNAJC12, DST, DUSP6, DYNLT3, EHD2, EML3, ERBB2, F3, FEZ2, FLRT2, FUCA1, FXYD3, GAA, GABARAPL1, GCNT3, GRWD1, GSN, H1-2, H2AC6, HMGA2,
HMOX1, ID1, IDS, IGF1R, IGF2BP3, IRS1, ITGB5, ITIH5, KCNN4, KLF5, KRT19, KRT7, KRT8, LAMA3, LPAR1, MAFF, MAN2B1, MAOB, MARCKS, MECOM, MEIS1, METRN, MSLN, MST1, MYRF,
NEFM, NET1, NFASC, NIPSNAP1, NR4A2, PAN2, PAPSS2, PBX1, PDGFC, PDGFD, PDK4, PEG10, PEG3, PLCB4, PLCG2, PNMA2, POLD4, PRSS23, PSCA, RABAC1, RABGAP1L, RFTN1, S100P, SCG5, SDC4,
SEL1L3, SEMA3B, SEMA3C, SERPINE1, SGCE, SIK1, SLPI, SNHG32, SQSTM1, SRGN, TACSTD2, TCIM, TENT5A, TFF1, THBS1, TMEM59, TNFRSF21, TOX, TPP1, TSPAN13, TSPAN8, TUBA1A, TUSC3, TWIST1, TXNIP,
UGCG, UPK1B, VAMP8, ZBED2

Down-regulated or lower (67):
ACAT2, AEBP1, ATAD2, AUTS2, BNIP3, CALML5, CCDC86, CCNE2, CCNF, CD36, CDC25A, CDC6, CENPU, CILP, DBI, DCT, DEGS1, DHCR7, DSCC1, DTL, EGLN3, ENO1, ENOPH1, FABP7, FEN1,
GAL, GALNT3, GINS2, GTSE1, HAT1, HERC5, HILPDA, HSPA14, IGL, IL17RB, KIF14, LMNB1, LRP8, LSM5, MAPKAPK3, MCM10, ME2, MELK, MLANA, MYBL2, NAMPT, NOL3, NR1H2, PAICS, PELI1,
PMEL, PPAT, RAB38, REG3A, RFC3, RIOX2, RNF138, RRM2, SCGB2A2, SELL, SNRNP25, SPC25, TFRC, TYMS, TYRP1, VCAN, VDAC3

Gene list: LJP009 PC3 24H-sirolimus-10
